Organism: Homo sapiens
Source: Harmonizome dataset Tahoe Therapeutics Tahoe 100M Perturbation Atlas
Set type: drug perturbation
Association: gene-drug perturbation associations by differential expression of gene following drug perturbation
Measurement: gene expression by RNA-seq

Increased expression (100):
EEF2, HSP90AA1, ACTG1, IMMP2L, EGFR, HSPA8, ATXN1, SLC2A1, FAT1, EGR1, NCEH1, SRRM2, SEPTIN9, DOCK5, LPP, GPHN, HMGA2, FHIT, MYH9, RAD51B, SMAD3, MACF1, TMEM123, SMYD3, EEF1A1,
ITGA2, VCL, TTC3, MTUS1, OSBPL10, RPL3, DYNC1H1, CPOX, MPRIP, CREB5, RPS12, AKAP13, EFNB2, PLEC, CCSER1, PATJ, SNX9, HSP90AB1, HUWE1, PRRC2C, RPS3, DNAJC5, FLNA, SORL1, CUX1,
PARD3B, USP9X, KSR2, TRAF3, RPL37A, SAMD4A, MKI67, HDLBP, CANX, ABR, HNRNPA1, PRKDC, AGAP1, AXIN2, LOC102724023, CLIP2, ANKRD17, HIVEP2, PTPRG, CALR, RCOR1, SGMS2, EXOC4, RACK1, HNRNPU,
SYNE2, CDK13, CMIP, EIF4G1, PABPC1, SET, ARRDC3, IGSF9B, EIF3A, HERC4, RPS10, EIF4G3, MAN1A1, FRAS1, TNS3, FHL2, GATAD2A, RPS17, WWOX, DSPP, EXT1, CLDND1, PRRC2B, FOSL1, LRBA

Decreased expression (100):
CD55, HSPA5, PTMA, AREG, TMSB10, GPRC5A, SERPINB1, HILPDA, TOP1, ERO1A, USP3, GAPDH, EREG, CD36, TAF1D, PPP2R2A, MARK3, RNF145, MT2A, GDF15, TXNRD1, TPT1, GARS1, P4HA1, PHLDA1,
STRN3, S100A6, OXR1, TNFRSF10B, RBPJ, NAMPT, IER3, WAC, RALGPS2, KDM6A, RPS6, ZNF292, TXNIP, ANXA1, IGFBP3, ITPRID2, RPS24, MT1X, RPS6KA5, MDM2, PTPN12, G2E3, ESYT2, UBA6, HMGA1,
BRWD1, PTBP2, PLAUR, NEK7, RBM39, ZMYM2, FAM3C, COG5, RAP1B, ADAM9, PERP, CEP152, ZFP36L1, S100A10, MAP4K5, PKM, PAFAH1B1, PUM2, RLF, S100A11, SLMAP, RICTOR, PSME4, TRA2A, GCLC,
FNDC3B, HPGD, RAB6A, GNAT3, NUP58, CDC73, PAN3, UBE2D3, ATP11B, KITLG, OGA, CNOT2, PALS2, SLC25A36, SBF2, PNISR, KLK10, YTHDC1, RBM25, PIK3C2A, KDM3A, RPL34, RPLP1, SCD, NT5DC3

Set: TAK-733_SW48
TAK-733 perturbation in SW48 cell line (Tahoe Therapeutics)
